AF-80-GK24_10uM
Homo sapiens, Harmonizome dataset NIBR DRUG-seq U2OS MoA Box Gene Expression Profiles

Dose=10uM, cyclo[Abu-Sar-N(Me)xiIle-Val-N(Me)Leu-Ala-D-Ala-N(Me)Leu-N(Me)Leu-N(Me)Val-N(Me)Bmt(E)] (Novartis, 11722246)

Link: https://pubchem.ncbi.nlm.nih.gov/compound/11722246
Set type: drug perturbation
Association: gene-drug perturbation associations by differential expression of gene following drug perturbation
Measurement: gene expression by RNA-seq

Increased expression (281):
EIF4EBP1 UPP1 SSR4 TRIB3 MT2A RPS5 SLC3A2 FAU GAPDH DDIT4 HMGA1 SEC61A1 KRT81 RPL18A PHGDH PYCR1 RHOG SLC1A5 RPL28 PSMB3 C12orf57 P4HB KRT18 HSD17B10 CST3
BLVRB MFSD2B RPS27 RPS15 RPL37A TMEM258 ECI1 TRMT112 ATF4 SCAND1 PPIB MT1E SNRPD2 ZNF593 PFN1 TIMP1 UBC GALE NUPR1 RHOF PLEC YIF1A TRIM56 ZNRD2 PDLIM4
ROMO1 SDC4 CCNI TSPO FADS2 VGF PCK2 PHC2 YDJC GADD45GIP1 RPL18 TXNRD2 CHAC1 RABAC1 SNU13 ADRM1 SHC1 IL18 PSMD12 FTL NDUFA3 SELENOM TIMM44 CDC20 PQBP1
GRINA RPS2 COX8A NME1 PFDN2 PHPT1 VTA1 DDOST M6PR SRMS TGM2 FES MZT2B NOP53 COX6A1 LINC02762 SSR3 CTU1 RPS18 ATP5F1D RPL35A TPM2 ITGA3 RPL19 INSL4
APEH SSNA1 CIB1 SNRPB LGALS1 SNX8 MYDGF HM13 UQCR11 RNF181 NDUFA11 PRAF2 EIF6 COX6B1 S100A6 CTSD NDUFS7 BAX PTGES3L-AARSD1 FUS ERGIC3 TKT KRT17 SHMT2 CDC42EP1
RPL37 GSTO1 EIF5AL1 RPL15 DPM3 TMEM205 SLC52A2 S100A2 MZT2A ZYX ARC KISS1 MICOS13 RPLP2 EIF3G NDUFB10 KRT34 ETV5 APRT DHX37 C11orf68 RPL31 RPL38 SCD PSMC3
FAAP20 FKBP2 CNPY3 AGTRAP WASF2 WDR46 PRDX5 TRMU ALG3 DMKN IFITM3 MFGE8 EIF3C SLC35F6 DENND10 RACK1 ADM2 MT1X NOP10 TBCB TMEM208 YWHAB PSMA7 IMPDH1 LTBR
PES1 DESI2 EXOSC5 EDF1 ELOB RPL41 LRRC75A C11orf24 METTL26 RNF145 NF2 EXOSC4 ETV4 ATP5ME SESN2 DNLZ TMEM147 RUVBL2 PHLDA3 FDX2 SLC25A6 NHP2 EPHA2 DDX49 AIFM2
MAP2K3 AP2S1 NIBAN2 CLIC1 TXNL4B AURKAIP1 TRAF1 MCM4 TSC22D4 TIMM17B IMPDH2 NCLN S100A9 CORO1C P3H1 TAF10 DDIT3 TMEM222 GET3 RPP21 KLF16 ABL2 COPE NDUFS8 TMEM214
FAM50A G0S2 TMEM238 DNMBP NDUFA13 PAQR4 KIFC3 UQCRFS1 AKR1A1 MFSD12 MAFG DNPEP FOSL1 MAPKAPK2 MBOAT7 CD81 PSMB6 CES2 CSNK2B TRAP1 CLPTM1 NAA10 SMAGP RSL1D1 PLK3
NPDC1 MRPL24 FARSA DLGAP4 PYCR3 C19orf25 LSR PTCD1 RPSA CEBPB SIGMAR1 RRP9 SLC35C1 CATSPER1 CD151 RPS9 CALR UBL4A SCYL1 MOGS DNPH1 SIRT2 BOP1 FAHD2A C19orf33
PLPP2 CHPF SELENON MRPL36 TMBIM6 NT5C

Decreased expression (280):
STMN1, TPM1, CALM2, EDN2, RRM2, TMSB4X, DHRS2, HSPA1A, WNT11, PCLAF, SUMO2, MARCKSL1, GLO1, HNRNPD, JPT1, PDLIM1, CPA4, PTMA, ACTG1, DYNLL1, HNRNPAB, CXCL14, RTF2, ID1, PCBP1,
PGK1, NDN, CLPTM1L, KTN1, MCM3, VPS72, XPO1, GSTM4, RPS23, TNNT1, NFKBIA, USP21, CDCA3, CENPM, SLBP, SARAF, CENPX, TOMM7, TMEM106C, TCEAL2, WASHC5, HS6ST1, TFDP1, POTEF, PFDN1,
STK25, MAB21L4, PRAME, MTCH1, EIF4G2, TAF7, RPS4X, DNAJC8, ANXA5, FKBP3, BIRC5, TMEM123, FSTL1, SDR39U1, CDKN3, FEN1, XRCC6, HNRNPA2B1, CBX2, SRSF2, CENPA, MAGED1, ADI1, CDCA8, MYCBP2,
GINS2, RHOBTB3, CSE1L, KRT10, YWHAQ, ATAT1, ENO2, HUWE1, TBCD, RPL34, POLR1A, SRP14, KIF4A, RPL23A, GFM2, CNOT8, DNAJA1, COX7A2, DDX17, PDXK, CBFB, ELAVL1, HMGB2, LAPTM4B, RHNO1,
KNSTRN, RAN, MRPS7, RPS16, CYB5A, RPS20, ATP6V1G1, AMPH, TFRC, NPPB, UBE2E3, CREB3L4, CREBBP, CHFR, IDH2, CKS2, RBBP7, HMGB1, MAGEA3, MRGBP, PRC1, CHMP1B, MAP1B, CTR9, DNMT1,
MOB4, TPGS2, COMMD6, HMX2, TACC3, HOOK2, NDUFB2, GPX1, WBP1L, SNRPC, NPM1, RPS27L, SLC25A1, ATP5PF, TPX2, ZMYM4, RPS27A, DEPP1, AURKA, KCNJ3, ARL4C, FAM168B, STAT2, CREB3L1, HNRNPA1,
MTCH2, ACKR3, RAB11FIP4, ERH, RAD17, TOP2A, PINK1, BUB1B, GNAS, RAVER2, RABIF, SALL2, CSRP2, COPS9, MELK, ST13, SRSF3, CCDC28A, EEF1A1, KIF20A, MYH10, GPN1, MCM6, MAEA, VPS26A,
LMCD1, WDFY3, CDKN2C, AZIN2, TSPYL1, MYL6, SIVA1, PARK7, SEPTIN2, RASSF2, PGRMC1, YY1, ZNF133, SRSF9, PIMREG, TAOK1, SYNGR3, NEFL, REXO2, BMP4, CD99, CYTH3, JPT2, NDUFS2, SMAD7,
DIPK1A, DBI, HEXIM1, CLIC3, RPL27A, YWHAG, RRP36, CIAO2A, P4HA2, GID8, B2M, BTN2A1, ANP32B, DEF8, GLS2, BAG2, MICU1, RSL24D1, PTS, BACE2, RNASE3, MN1, NONO, PHLDA1, UBAP2,
ATP6AP1, PARP2, PPP1CC, PDK2, HMGN1, ATP6V0C, SOX4, CTSH, SMARCB1, DGKH, MORF4L1, LAMTOR5, GNB1, POLE2, SEPTIN8, TUBB6, CUTC, TSC22D1, ANLN, ITGAE, MEPCE, CYP26B1, COMMD8, CDK19, ACTL6A,
SRD5A1, PRDX3, TMCC2, PTGES3, PKNOX1, CNBP, GLYAT, RPL32, NUP205, ARL6IP1, RPL6, EME2, MIEN1, TNS3, TUSC2, MRFAP1, PIP4K2A, ZFYVE21, WAPL, ZNF345, IST1, SERF1A, MAPK1IP1L, PLPP4, YBX1,
ZSCAN9, EIF4A2, HENMT1, TMPRSS5, ID3
